Organism: Homo sapiens
Source: Harmonizome dataset Tahoe Therapeutics Tahoe 100M Perturbation Atlas
Set type: drug perturbation
Association: gene-drug perturbation associations by differential expression of gene following drug perturbation
Measurement: gene expression by RNA-seq

Increased expression (100):
NAMPT, PTGS2, FN1, CXCL8, FNDC3B, NPM1, TRIO, AHR, RICTOR, CD109, HIF1A, ABCA1, RBPJ, CANX, SOD2, ERO1A, HNRNPA2B1, PLOD2, MYH9, MAP4K4, GBE1, SPAG9, UBR5, ARID4B, SUCO,
RBM39, FAT1, YWHAZ, NDRG1, FAM13A, PRRC2C, SMOX, ENO1, SFTPA2, KDM3A, GRB10, CDC73, HIPK2, WAC, ZNF292, OGA, DCBLD2, KMT2C, HSPA5, BIRC6, ITGA1, TPR, SPTBN1, ARHGAP35, AFDN,
PTK2, SMAD3, APLP2, PCBP2, ELL2, UBA6, ERRFI1, SLC2A1, RUNX2, PGK1, HELZ, SEC23A, MARCHF6, TBL1XR1, PUM2, RNF145, PRELID2, P4HA1, RPS12, SLC2A3, ADAM17, EXT1, CALR, CTNNB1, LAMC1,
COPA, TFG, ITGB1, ZC3H11A, CLTC, AHNAK, DYNC1H1, PRPF8, KDM5B, PJA2, HMGA2, RLF, BTAF1, DDIT4, KMT2E, UGCG, EIF3A, RTN4, RAB8B, XPO1, SFXN1, ENO2, BNIP3L, APP, PLIN2

Decreased expression (100):
- GAPDH (glyceraldehyde-3-phosphate dehydrogenase)
- LOC102724023 (glutamine amidotransferase class 1 domain containing 3B)
- HSP90AA1 (heat shock protein 90 alpha family class A member 1)
- ACTG1 (actin gamma 1)
- INTS6 (integrator complex subunit 6)
- HLA-B (major histocompatibility complex, class I, B)
- RPS23 (ribosomal protein S23)
- S100A10 (S100 calcium binding protein A10)
- RPL35A (ribosomal protein L35a)
- EGR1 (early growth response 1)
- IFI27 (interferon alpha inducible protein 27)
- TPT1 (tumor protein, translationally-controlled 1)
- SEMA4A (semaphorin 4A)
- CHCHD2 (coiled-coil-helix-coiled-coil-helix domain containing 2)
- RPLP1 (ribosomal protein lateral stalk subunit P1)
- LRRC23 (leucine rich repeat containing 23)
- PTMA (prothymosin alpha)
- RPS29 (ribosomal protein S29)
- BICD1 (BICD cargo adaptor 1)
- HMGB1 (high mobility group box 1)
- HSP90B1 (heat shock protein 90 beta family member 1)
- TBCA (tubulin folding cofactor A)
- SLC38A2 (solute carrier family 38 member 2)
- HMGA1 (high mobility group AT-hook 1)
- RPS15 (ribosomal protein S15)
- KRT81 (keratin 81)
- RPL34 (ribosomal protein L34)
- RPS11 (ribosomal protein S11)
- RPL8 (ribosomal protein L8)
- VCL (vinculin)
- DNAJA1 (DnaJ heat shock protein family (Hsp40) member A1)
- FTL (ferritin light chain)
- FOSB (FosB proto-oncogene, AP-1 transcription factor subunit)
- RPS6 (ribosomal protein S6)
- CD55 (CD55 molecule (Cromer blood group))
- BPTF (bromodomain PHD finger transcription factor)
- RBMS3 (RNA binding motif single stranded interacting protein 3)
- IFI6 (interferon alpha inducible protein 6)
- SMIM14 (small integral membrane protein 14)
- EIF2AK2 (eukaryotic translation initiation factor 2 alpha kinase 2)
- PPIB (peptidylprolyl isomerase B)
- CUX1 (cut like homeobox 1)
- UGDH (UDP-glucose 6-dehydrogenase)
- ASTN2 (astrotactin 2)
- CRK (CRK proto-oncogene, adaptor protein)
- GNAS (GNAS complex locus)
- ZSWIM6 (zinc finger SWIM-type containing 6)
- ALCAM (activated leukocyte cell adhesion molecule)
- POU2F2 (POU class 2 homeobox 2)
- NFE2L2 (NFE2 like bZIP transcription factor 2)
- RPL38 (ribosomal protein L38)
- AGR2 (anterior gradient 2, protein disulphide isomerase family member)
- NABP1 (nucleic acid binding protein 1)
- NPAS1 (neuronal PAS domain protein 1)
- HSPD1 (heat shock protein family D (Hsp60) member 1)
- IGF2 (insulin like growth factor 2)
- MAP1LC3B (microtubule associated protein 1 light chain 3 beta)
- EIF2S2 (eukaryotic translation initiation factor 2 subunit beta)
- SERPINE2 (serpin family E member 2)
- YWHAB (tyrosine 3-monooxygenase/tryptophan 5-monooxygenase activation protein beta)
- SP100 (SP100 nuclear body protein)
- PHACTR4 (phosphatase and actin regulator 4)
- EIF5B (eukaryotic translation initiation factor 5B)
- TRMT112 (tRNA methyltransferase activator subunit 11-2)
- ORAI2 (ORAI calcium release-activated calcium modulator 2)
- FAM177A1 (family with sequence similarity 177 member A1)
- RAN (RAN, member RAS oncogene family)
- PRKN (parkin RBR E3 ubiquitin protein ligase)
- CCND1 (cyclin D1)
- ATP6V1G1 (ATPase H+ transporting V1 subunit G1)
- SELENOK (selenoprotein K)
- TUBB4B (tubulin beta 4B class IVb)
- CDH13 (cadherin 13)
- POTEF (POTE ankyrin domain family member F)
- AEBP2 (AE binding protein 2)
- ERI2 (ERI1 exoribonuclease family member 2)
- PSMA7 (proteasome 20S subunit alpha 7)
- SLC9A1 (solute carrier family 9 member A1)
- KRT19 (keratin 19)
- CCDC138 (coiled-coil domain containing 138)
- HSPA1A (heat shock protein family A (Hsp70) member 1A)
- SERF2 (small EDRK-rich factor 2)
- NETO2 (neuropilin and tolloid like 2)
- PALLD (palladin, cytoskeletal associated protein)
- SOX4 (SRY-box transcription factor 4)
- ZBTB20 (zinc finger and BTB domain containing 20)
- TIMP2 (TIMP metallopeptidase inhibitor 2)
- NOP56 (NOP56 ribonucleoprotein)
- ADAMTS6 (ADAM metallopeptidase with thrombospondin type 1 motif 6)
- HSPH1 (heat shock protein family H (Hsp110) member 1)
- UBE2M (ubiquitin conjugating enzyme E2 M)
- RHOBTB3 (Rho related BTB domain containing 3)
- DGKI (diacylglycerol kinase iota)
- RPS24 (ribosomal protein S24)
- TTC23L (tetratricopeptide repeat domain 23 like)
- LARS1 (leucyl-tRNA synthetase 1)
- HSPB1 (heat shock protein family B (small) member 1)
- NAV1 (neuron navigator 1)
- RPL9 (ribosomal protein L9)
- FRMD4A (FERM domain containing 4A)

Gene list: Roxadustat_SW 900
Roxadustat perturbation in SW 900 cell line (Tahoe Therapeutics)
